CPD001 MCF7 6H-verapamil hydrochloride-10.0
Homo sapiens, Enrichr library LINCS L1000 Chem Pert

Set type: genes differentially expressed after treatment with a drug or compound
Resource: https://clue.io/

Up-regulated or higher (22):
- BCL7A (BAF chromatin remodeling complex subunit BCL7A)
- BAHD1 (bromo adjacent homology domain containing 1)
- GPX1 (glutathione peroxidase 1)
- CIB2 (calcium and integrin binding family member 2)
- ELK1 (ETS transcription factor ELK1)
- CDV3 (CDV3 homolog)
- CYB5B (cytochrome b5 type B)
- ERAP1 (endoplasmic reticulum aminopeptidase 1)
- ADGRB1 (adhesion G protein-coupled receptor B1)
- ADAM28 (ADAM metallopeptidase domain 28)
- HESX1 (HESX homeobox 1)
- ASGR2 (asialoglycoprotein receptor 2)
- DYNLL1 (dynein light chain LC8-type 1)
- PIN1 (peptidylprolyl cis/trans isomerase, NIMA-interacting 1)
- CCL18 (C-C motif chemokine ligand 18)
- APOC4 (apolipoprotein C4)
- ARPP19 (cAMP regulated phosphoprotein 19)
- BLNK (B cell linker)
- DHRS12 (dehydrogenase/reductase 12)
- CEP85 (centrosomal protein 85)
- ESRRA (estrogen related receptor alpha)
- FOXD2 (forkhead box D2)

Down-regulated or lower (39):
CDC14A, HAVCR1, GPRASP3, CHP2, TAF4, KAT8, COL4A3, NR0B1, HUS1, COPZ1, IDUA, PRNP, KIAA0319L, PTGDR, NPAS1, TAPBPL, HBS1L, HUNK, ITGB3, EPS8, CDC42EP4, DNAJC6, KAT7, ID4, AQP7,
COMMD8, INHBE, ABCC5, ECPAS, C1orf56, ID3, DTNA, IGF2R, COX7A2, ACAA2, OPRPN, NR2F6, BICD2, TOX4
